Silenced gene: C12orf76
Species: Homo sapiens
Database: CM4AI KOLF21J CRISPRi Gene Perturbation Atlas, Harmonizome

Up-regulated genes (250):
AATF, ABCA9, ABCC11, ABCG5, ACKR1, ACOT1, ADAMTSL5, ALOXE3, ALPK2, AMBP, ANGPTL6, ANKRD26, ANO10, ANO3, ANXA9, APOL4, ARHGEF38, ARSH, ASPG, ATF4, AXDND1, BGN, BIN2, BMP2, BOLL,
BTNL8, C11orf87, C1QTNF1, C20orf144, C20orf204, C7, CARD9, CASP8AP2, CASQ1, CATSPERH, CCDC13, CCDC184, CCDC3, CCDC74A, CCDC78, CCL2, CCR3, CD163, CD27, CD52, CDK5RAP2, CENPL, CFB, CHADL, CHAT,
CHL1, CHTF8, CLCN1, CLDN10, CLDN14, CLNK, COL15A1, COL6A5, CPA3, CRISPLD1, CSPP1, CT55, CYP24A1, CYTIP, DAW1, DCLK2, DLK2, DNAJC5G, DNMT3B, DOC2B, DPAGT1, ENDOU, ERAS, EXTL1, FADS3,
FAF2, FAM153A, FAM167A, FAM24B, FAM90A11, FGF18, FKBP1B, FOXO6, FUT3, GIN1, GJB6, GK3, GLT1D1, GMCL2, GNRHR, GOLGA4, GOLGA6A, GPR142, GPR83, GPRC5D, GPX5, GREM1, GRIN1, GRIN2C, GRM6,
GTF2A1L, GTF2H1, HADHB, HAS1, HMX2, HPR, HSD17B3, HSP90AA1, IFITM1, IGFBP7, IGIP, IL32, INPP4B, INSL3, ITGA11, IZUMO1, KBTBD12, KCNA6, KCNE2, KLF1, KRT86, KRTAP13-4, LCN10, LECT2, LGALS4,
LIPC, LIX1, LRRC24, LSAMP, LURAP1L, LY6L, MAGED4, MAMSTR, MEIOB, MFSD6L, MGP, MKX, MLC1, MOGAT3, MSMP, MTTP, MYH2, MYO16, NANOS3, NEUROD2, NIBAN1, NME5, NOL7, NRGN, NT5C1B,
NTRK1, NUDT18, OAS3, OLAH, OR10A2, OR10A3, OR2A5, OR8A1, OR9Q1, OSER1, OSGIN1, OSR2, PABIR1, PADI1, PADI3, PATE1, PCDH20, PCDH8, PCDHA13, PCDHA6, PCDHGB2, PHOSPHO1, PKHD1L1, PKLR, PLPPR1,
POU3F2, PPBP, PROP1, PRPH, PRSS51, PSMB2, PTH2, RASSF6, RGCC, RGPD3, RGS8, RNASE1, RNF126, SAMD9, SAP25, SCARF1, SCGB1A1, SCGN, SCNN1B, SEMA3G, SHCBP1L, SHD, SHISA7, SHOX, SHROOM2,
SIAH3, SIGLEC1, SLC17A8, SLC26A3, SLC26A4, SLC44A4, SLC4A9, SLC5A1, SLC5A8, SLC6A1, SLFN12L, SMIM47, SPATA25, SPATA31H1, SPIB, SPRR2A, SPTBN5, STARD6, STKLD1, STMN4, TACR2, TAL1, TDRD1, TEX46, TEX50,
TGFB3, TGM3, THEM5, TIMP4, TM4SF20, TMEM121, TMEM63A, TMEM81, TNFSF9, TNN, TRMU, TSKS, TTBK1, UFSP1, UGT1A8, VN1R1, VSIG10L2, WDFY2, WDR93, WT1, ZEB2, ZNF492, ZNF597, ZNF835, ZSCAN4
